Organism: Homo sapiens
Source: Enrichr library LINCS L1000 Chem Pert
Set type: genes differentially expressed after treatment with a drug or compound
Resource: https://clue.io/

Up-regulated or higher (12):
SMC1A, ARHGAP19, RNF34, AKR1C3, ZZEF1, ZZZ3, GDI2, INVS, PTK2B, NR0B1, PCCB, AHNAK

Down-regulated or lower (9):
ZNF783, ARHGAP25, ZNF862, JADE2, ZNF821, ZNF91, ZNF83, ACO2, ZWINT

Gene set: CPC012 A375 6H-t5220758-10.0
